Gene list: Sinomenine_NCI-H1573
Species: Homo sapiens
Database: Harmonizome dataset Tahoe Therapeutics Tahoe 100M Perturbation Atlas
Description: Sinomenine perturbation in NCI-H1573 cell line (Tahoe Therapeutics)
Set type: drug perturbation
Association: gene-drug perturbation associations by differential expression of gene following drug perturbation
Measurement: gene expression by RNA-seq

Increased expression (100):
PDE4D, INTS6, ELL2, HSP90B1, GRAMD1B, ERRFI1, PM20D1, HOMER1, PITPNC1, EGFR, TOP1, HSP90AA1, FNDC3A, MCTP1, BCAR3, ZSWIM6, ARIH1, ATF6, THSD4, DOCK5, SIPA1L1, DNAJC3, SMYD3, DSCAM, HIVEP2,
GOLGB1, LRP12, PPP6R3, HNRNPA2B1, USP34, HSPA5, NSUN6, RAD51B, CEMIP, HSPA8, RALGAPA1, SIK3, MCL1, RALGAPA2, LGALS12, SEMA3C, MACF1, TANC2, BMP6, SLTM, MTHFD2L, FZR1, DYNC1H1, APLP2, AP1S3,
FAM13A, HMGA2, NR4A3, IRS2, ANXA1, TRAPPC9, PTPRN2, ATP1B3, MOSMO, PDLIM5, YAP1, PRELID2, SMAD3, DST, ATXN1, DNER, PAPOLA, AGO3, ZC3H11A, H1-0, CAPZA2, ATP2B1, WWOX, RBFOX2, TRIP12,
HDAC4, LRBA, NEDD4L, EXT1, SLC35F5, SON, AGO2, SPTBN1, PYGL, NF1, RERE, NFKB1, AEBP2, SLC9D1, SPAG9, ZNF638, MAP2K1, AKAP12, TLE4, TNRC6B, HNRNPC, TTC3, AHNAK, FRY, GPHN

Decreased expression (100):
ERO1A, TXNRD1, TMSB10, GAPDH, NDRG1, FTH1, CEACAM5, ASPH, RAB27B, LAMC2, LOC112694756, FTL, CYP24A1, IGFBP3, CEACAM6, PKM, OSMR, ACTG1, SLC38A1, CST3, PHLDA1, B2M, RBPJ, LRP1B, RPL35A,
ZMYND8, PTMA, PATJ, S100A10, SEMA4B, EGR1, KRT7, IGFBP5, RICTOR, CXCL8, RPLP1, PTGS2, TPT1, ELF3, PTPN12, SCD, HMGA1, PTPRM, S100A6, RPL34, SEC61G, RPS25, NAMPT, AKR1C1, HLA-B,
LRRFIP1, ANKRD12, NDUFV2, ANXA2, IFI6, GNPDA1, RPL37A, PERP, CDCP1, EIF1, TMEM165, MYL12A, POTEF, KRT18, SMURF1, GSK3B, LANCL2, RPS27, BTG1, ARPC2, ENO1, YWHAZ, SERPINB1, ARRDC3, CTSL,
KRT19, RPS8, SREBF2, KPNB1, ADGRF1, STC1, PDE8A, ACSL3, KDM2A, PCED1B, LAMA4, RAB6A, TPD52, RPL37, RPS3, CAV2, S100A11, MAP3K2, ATP1B1, MYO1D, RPS23, RAP1B, MAP3K5, RIN2, FHIP1A
